Organism: Mus musculus (genes given as human orthologs)
Source: ChEA3 benchmark signatures
Content: genes that go down after a single transcription factor is knocked out, knocked down or overexpressed (GEO study)

Genes (270):
GSTT1, CENPK, SULT1E1, TMEM53, SMO, POR, SLC25A37, GMNN, CKS1B, BIRC5, CNMD, GSTM3, SEC61B, AMMECR1L, S100A10, IKBKE, EPHX1, NDRG1, UHRF1, MPEG1, FHIT, PSMG2, TNFAIP2, ELOVL1, PBK,
SMPD2, CSAD, ANXA1, CRP, PRSS8, MSH6, H2AZ1, AGXT, CCNB2, SH3BGRL3, INMT, NCALD, DYSF, OSTC, ECT2, SULT1C2, CEP85, FMO5, TFRC, HUNK, DCT, RAD51, SSR2, CBR1, MAD1L1,
MOXD1, AKR1D1, HSPA4L, NHERF1, CHD1L, SEC61A1, MRAP, PROM1, GSR, CCNA2, TTK, CYP1A2, TGDS, SEC11C, PRUNE1, DUSP1, DIO1, IL1R1, KCNK1, CTSS, TSKU, RARB, PPM1M, ERCC3, HSPB1,
ELOVL3, CDC34, GSTM1, LARP1B, TUBA8, DAD1, GADD45B, DTYMK, SLC23A1, ASNS, RBP1, P2RX4, TUBA1B, TUBB6, LRATD1, TCF19, NME1, CASKIN2, CDK1, SPRYD7, NEDD9, VPS37B, LRRC59, SPP1, RRM2,
ABCC3, GINM1, CD52, SERPINA6, CYP26A1, LPL, PSMD8, GADD45A, KRTCAP2, NR1I3, SPCS2, MCM5, TAGLN2, ENTPD5, MKI67, NOCT, TYROBP, S100A11, SLC15A4, BST2, THRSP, SERP1, NCAPD2, KRT18, AURKA,
SELENBP1, STBD1, SULT1D1P, PGD, PPP1CC, EGLN3, LSM10, DYNLL1, ANKRD33B, ST3GAL1, SMPD3, SAT1, PTP4A1, FST, SLC50A1, SPRR1A, TTC39B, DAPK2, ABCC2, CDS2, CKAP2, HSPA5, JUN, GORASP2, RAPGEF4,
REEP5, STK25, MCM7, GSTM2, STMN1, CD14, TPM4, NRG4, TGM2, LGALS1, MCM6, CYBB, CDC20, FADS1, PGAP2, SAA3P, GPX7, CLPTM1L, MEIG1, SRP19, UGDH, RPN1, HPRT1, PYGL, MAD2L2,
INSIG2, TMX1, SLC13A2, EDEM2, ATR, CENPA, NQO2, C6, LSM8, MCM2, CHID1, AHR, SGK1, FDX1, CYP17A1, LAMTOR1, YBX3, SLC25A51, HSD17B13, TK1, H2AX, KRT8, GSTM4, GDF15, LCN2,
POLE, HSP90AA1, ORMDL3, PICALM, POLA1, TXNDC5, CCNB1, SSR1, RPN2, ALAS1, TNFRSF19, CXCL14, TIE1, MAP2K1, CDK18, CASP3, SLC22A1, PCNA, PLA2G12A, NANS, F2R, SLC23A2, SGPL1, ARL6IP5, NEBL,
TUBB2A, LECT2, SETD4, UBE2C, RPL22L1, ANPEP, HSPA1B, HSD17B2, SRM, UNC13B, KIF20A, SLC35B1, SMC2, CD5L, MICAL1, TGFBR2, SRXN1, PRG4, GNA14, RBBP8, SSR3, SDF2L1, CERS2, GSTA1, GSTA4,
PTGR1, ACKR3, GM2A, PAPSS2, CCN4, STEAP4, FEZ2, MAST2, ICAM1, SHCBP1, ADSS1, VIM, SEC61G, TNFRSF12A, DDIT4, KRT4, PPP4R1, PEG3, PNLIPRP1, TMED3

Experiment: NR1I3 KO MOUSE GSE40120 CREEDSID GENE 3066 DOWN
